Organism: Homo sapiens
Source: Enrichr library LINCS L1000 Chem Pert
Set type: genes differentially expressed after treatment with a drug or compound
Resource: https://clue.io/

Up-regulated or higher (106):
ADAM10, ADCY2, ADH5, AK2, AKAP13, ALDOB, ANP32A, ARID5A, ASRGL1, ATP6V0C, ATP8A1, ATP9A, B3GALT1, B4GALT1, BABAM2, BCKDK, BCL10, BET1, C2orf68, C5, CACFD1, CASP10, CASP6, CCL25, CCL4,
CD1E, CD40, CD55, CDC45, CDHR1, CENPN, CEP97, CLN5, COL8A2, CPA4, CREB1, CROCC, CTF1, CYB5R2, CYP2J2, CYP2W1, DLG5, DNAH9, DNM1, EMX1, ERLIN1, ETF1, GABBR2, GCAT, GDI2,
GFI1, GNG5, GOLPH3, GREM2, GRID2, GUSB, GUSBP11, JUN, KANSL1L, MAIP1, MAP2K7, MVB12B, NPHP4, NR1I2, NRSN2, NRTN, OGT, PAF1, PLSCR2, PLXDC1, PLXNA1, PODXL, PPARG, PPFIBP2, PPIA,
PPP1R14B, PRKAG2, PRX, PTK2B, RBM15B, RFPL2, RFX1, RPA1, RREB1, RRP8, SERPINB13, SFN, SLC27A3, SLC29A1, SLC30A10, SLC35E2A, SLC38A6, SLC3A2, SNCA, SOD2, SOX11, SPINK2, SPPL2B, SQLE, SRC,
SSTR3, STXBP2, SYNGR3, THAP11, VCAM1, VIPAS39

Down-regulated or lower (38):
- CCND3 (cyclin D3)
- CDC40 (cell division cycle 40)
- ASPH (aspartate beta-hydroxylase)
- AMACR (alpha-methylacyl-CoA racemase)
- CGA (glycoprotein hormones, alpha polypeptide)
- IDUA (alpha-L-iduronidase)
- LDAH (lipid droplet associated hydrolase)
- ALDOA (aldolase, fructose-bisphosphate A)
- NR4A3 (nuclear receptor subfamily 4 group A member 3)
- HLF (HLF transcription factor, PAR bZIP family member)
- PSMG1 (proteasome assembly chaperone 1)
- ARPC4 (actin related protein 2/3 complex subunit 4)
- CAV1 (caveolin 1)
- BHLHE40 (basic helix-loop-helix family member e40)
- PTPRC (protein tyrosine phosphatase receptor type C)
- GAPDH (glyceraldehyde-3-phosphate dehydrogenase)
- CDK16 (cyclin dependent kinase 16)
- BMP15 (bone morphogenetic protein 15)
- NR2E3 (nuclear receptor subfamily 2 group E member 3)
- HLTF (helicase like transcription factor)
- APOE (apolipoprotein E)
- GNPDA1 (glucosamine-6-phosphate deaminase 1)
- CA12 (carbonic anhydrase 12)
- ZNF83 (zinc finger protein 83)
- CCHCR1 (coiled-coil alpha-helical rod protein 1)
- ATRX (ATRX chromatin remodeler)
- HMOX1 (heme oxygenase 1)
- CHRNB1 (cholinergic receptor nicotinic beta 1 subunit)
- ITGA2B (integrin subunit alpha 2b)
- CATSPERG (catsper channel auxiliary subunit gamma)
- KCNQ1 (potassium voltage-gated channel subfamily Q member 1)
- BCLAF1 (BCL2 associated transcription factor 1)
- CHMP1B (charged multivesicular body protein 1B)
- CNPY2 (canopy FGF signaling regulator 2)
- CLEC1B (C-type lectin domain family 1 member B)
- OGDH (oxoglutarate dehydrogenase)
- BMP1 (bone morphogenetic protein 1)
- LMX1B (LIM homeobox transcription factor 1 beta)

Gene list: CPC017 NPC 24H-jak3 inhibitor ii-10.0
